Organism: Rattus norvegicus
Source: Enrichr library DrugMatrix
Set type: genes differentially expressed in rat or human cells and tissues after a compound
Resource: https://ntp.niehs.nih.gov/drugmatrix/

Up-regulated or higher (302):
Aasdhppt, Abcb11, Acaa1b, Acaa2, Acat1, Acox1, Acp2, Adhfe1, Adtrp, Agxt2, Akr1d1, Alb, Aldh6a1, Amigo3, Anapc2, Apcs, Apoa5, Arf4, Arf5, Arfgap3, Arg1, Arl2bp, Arl8b, As3mt, Asgr1,
Asns, Atp5f1a, Atp5f1c, Atp5mc3, Atp5mf, Atp5pb, Atp5po, Avpr1a, Bckdhb, Bet1, Bri3, C1galt1c1, C1h19orf12, C1qbp, C1qc, C2, C3, C5h1orf210, C7h8orf82, C9, Ccdc167, Cd3d, Cdc42, Cdh1, Cela1,
Cfap20, Chchd3, Chmp5, Chpt1, Churc1, Cib1, Cideb, Cks1b, Clpx, Cltc, Cnpy3, Commd5, Cope, Cops9, Cp, Cpt1a, Cr1l, Creld2, Cxxc5, Cyp2a2, Cyp51, Decr1, Dhdds, Dhrs1, Dnajb9,
Dnpep, Dpagt1, Dpys, Ehhadh, Eif2s2, Eif4ebp1, Epcam, Ephx2, Erlec1, Etfb, Exosc4, Fabp1, Fabp7, Fads2, Fbp1, Fkbp11, Fndc3a, Fth1, Furin, G0s2, Gabarap, Gc, Gclm, Gk, Glyatl2,
Gmppa, Gnmt, Gnpnat1, Grpel1, Gsta3, Gtf2h5, Gys2, Hacl1, Hadh, Havcr1, Herpud1, Hibadh, Hmgb1, Hnrnpk, Hsbp1, Hspa13, Immt, Irak1, Irf7, Itih3, Itih4, Ivns1abp, Kdelr1, Kdelr2, Krcc1,
Lamtor2, Lars1, Lcat, Ldhal1, LOC494529, LOC679725, Luc7l2, Magt1, Manf, Mat1a, Mbl1, Mdh2, Mgst1, Mrfap1, Mrnip, Mrpl30, Mrpl53, Mrps12, Mrps18b, Mrps24, Mrps28, Mtarc2, Mtss1, Mxd4, Myd88,
Naxd, Ndufa10l1, Ndufa3, Ndufb11, Ndufb8, Ndufs2, Ndufs7, Nedd8, Nipsnap1, Nipsnap3a, Nme2, Nme3, Nnt, Nptn, Nr0b2, Nrbp2, Nupr1, Oas1k, Os9, Osbpl9, P4hb, Pabir1, Park7, Pbld1, Pcbp1,
Pdia3, Pdia4, Pdia5, Pemt, Pfkfb1, Plau, Plpp5, Pmpca, Pnpla2, Pold4, Polr2i, Pon2, Ppcs, Prdx4, Prph, Psat1, Psma6, Psme1, Pxmp2, Qki, Rab5if, Rbis, Rbm25l1, Retsat, Rnase4,
Rnf10, Rnf181, Rnf5, Rpl10, Rpl18, Rpl23, Rpl6, Rps10, Rps19, Rps20, Rps5, Rps7-ps20, Rps8, Rpsa, Rrbp1, Sdf2l1, Sdf4, Sec11a, Sec11c, Sec22b, Sec23b, Secisbp2l, Selenof, Selenop, Sephs2,
Serp1, Serpina3c, Serpina3n, Serpina7, Shfl, Slc10a1, Slc2a2, Slc37a4, Slc3a2, Slc40a1, Slco1a1, Smim14, Smpdl3a, Snrpel1, Sod1, Sorbs1, Sparc, Spcs3, Srek1ip1, Srm, Srp72, Srsf11, Ssr1, Ssr2, Ssr3,
Stap2, Stat2, Stat3, Sts, Stt3b, Stx5, Sult1a1, Sult1b1, SULT1C1, Sult1e1, Tacr1, Tarbp2, Tceal8, Timm23, Tm4sf4, Tmed10, Tmed2, Tmed9, Tmem176a, Tmem183a, Tmem248, Tmt1a, Tnfaip1, Tprg1l, Tram1,
Trappc13, Tusc3, Txn1, Txnip, Ubl3, Ufl1, Ufsp2, Ugp2, Upb1, Uqcrh, Use1, Uso1, Usp18, Usp5, Vmp1, Vnn1, Vps25, Vtn, Washc3, Wsb2, Xirp1, Yars1, Ybx3, Yipf4, Yipf5,
Yrdc, Zc3h15-ps3

Down-regulated or lower (298):
Fads1, Pck1, Cth, Pnp, Mrps33, Abcc6, Slc22a18, Selenbp1, Banf1, Ndufaf8, Vdac2, Gck, Rarres2, Csrp1, Orm1, Sdhb, Nit1, Adora3, Aox1, Pfdn1, Capn15, RGD1564906, Cd63, Cebpa, Ei24,
Slc25a25, Asic3, Inhbe, Tat, Pts, Crot, Acads, Acta2, Spp2, Hspb8, Alcam, Tst, Cyp2c11, Nop9, Tuba1b, Zfp36l1, Rps17, Cd74, Cpn1, LOC120102456, Pkdcc, Ugdh, Fahd2a, Eif4g2, Ccl6,
Ghdc, Cd8b, Aldh3a2, Katnbl1, Lamp1, Psmd5, Rab11a, Mrpl15, Psmc4, Cyp2c6, Iah1, Cyp7a1, Sumo3, Hp, Mrps5, Osgin1, Shmt2, Gstm1, Dhtkd1, Hmga2, Slc39a8, Phlda3, Gamt, Pon1, Ca3,
Rps3a, Cpq, Dio1, Pgrmc2, Fcna, Tbca, Lamp2, Mag, C18h18orf32, Baat, Ece1, Apoa2, Cyb5a, Pgap6, Ebp, Nqo1, Serpina10, Psma4, Tmem256, Cbs, Rps15, C10h5orf15, Dusp2, Stmn1, Cyp2f4,
Gclc, Tmem126a, Rida, Psmd13, Plg, Nr1h3, Cox5a, CES5, Chka, Acsl1, Psma1, Adipor2, Cdo1, Eif2s1, Srsf5, Phb2, Ube2g2, Atp5mc2, Samm50, Sptbn1, Pgrmc1, Pecr, Slc22a7, RGD1309362, Urah,
Txndc15, Acly, G6pc1, Azgp1, Vps51, Msmo1, Mtus1, Tars1, C9h2orf69, Isca2, Smim7, Nrep, Hao2, Hal, Pgk1, Fetub, Serpini2, Khk, Ibsp, Serping1, Rbp1, Popdc2, Nr1h4, Hectd1, Acsl4,
Mpc1, Plbd2, Akr7a3, Tubb4b, Grhpr, Csad, Nsdhl, Glod5, Map2k5, Cyp2c22, Plpp3, Sert1, Ran, Psmb7, Rpl39, Apoe, Lactb2, Slc25a30, Babam2, Hsd17b2, Cxcl12, Ces1c, Gstt3, Tagln2, Ugt2b15,
Akr1c14, Napa, Gbe1, RGD1565889, Kcna2, Fam120a, Cisd1, Depp1, Pmvk, Bpnt1, Cul3, Hsd17b6, Raly, Insig2, Alad, Sigmar1, Rbm8a, Cmbl, Egfr, Psmb3, Tln2, LOC302085, Pah, C4bpa, Puf60,
Psmd12, Nfe2l2, Lrp6, Acy1, Creg1, Ltap1, Psma5, Hnrnpm, Serpind1, Mvd, Cox7b, Gjb1, Stac3, Eif5, Abhd2, Acadm, LOC120101643, Rpl12, Psme4, Dnajc3, Abcc2, Crem, Ppa1, Apoa1, Tmem97,
Rab29, RT1-Da, Echs1, Acss2, Slc38a3, Prdx1, Lrp1, Maob, Apoc1, Cpb2, Tcp1, Znrf1, Rps11, Serf2, Gsta2, Npc2, Slc19a2, Serpina3m, Psmc2, Akr1a1, Ctsc, LOC685548, Id3, Ubqln1, RGD1561181,
Psmd4, Cd36, Idi1, Cyp3a23-3a1, Ddc, Dek, Fbxw5, Pigr, Cyp2e1, Plaat3, Dapk1, Slc25a10, Hrg, Rmnd5a, RGD1565157, Cfi, Rtcb, Timm8a1, Cyp3a18, Dnase1l3, Prodh2, Eef1b2, Ccdc47, Ppp1r3c, Slc22a1,
Mtarc1, C5l1, Comt, Uqcrc2, Fgb, Tsc22d1, Dus1l, Dgat2, Snw1, Ephx1, Mgat4b, LOC100125365, Xpo7, Ldha, Mif, Insyn1, Dpyd, Abi1, Snrnp25, Cyp1a2, Hspe1, Tpt1, Rrp7a

Gene list: Cyclosporin A-350 mg/kg in Corn Oil-Rat-Liver-1d
